Organism: Homo sapiens
Source: Enrichr library LINCS L1000 Chem Pert
Set type: genes differentially expressed after treatment with a drug or compound
Resource: https://clue.io/

Up-regulated or higher (96):
- CCNG2 (cyclin G2)
- PYCARD (PYD and CARD domain containing)
- SQLE (squalene epoxidase)
- BTG1 (BTG anti-proliferation factor 1)
- SQSTM1 (sequestosome 1)
- IDS (iduronate 2-sulfatase)
- H3C10 (H3 clustered histone 10)
- AKR1B10 (aldo-keto reductase family 1 member B10)
- CLDN3 (claudin 3)
- TM7SF2 (transmembrane 7 superfamily member 2)
- BNIP3L (BCL2 interacting protein 3 like)
- ROBO1 (roundabout guidance receptor 1)
- SLC1A1 (solute carrier family 1 member 1)
- CCDC92 (coiled-coil domain containing 92)
- ACKR3 (atypical chemokine receptor 3)
- NEU1 (neuraminidase 1)
- SELENBP1 (selenium binding protein 1)
- JMJD1C (jumonji domain containing 1C)
- GSTZ1 (glutathione S-transferase zeta 1)
- YPEL5 (yippee like 5)
- CCN2 (cellular communication network factor 2)
- PEG3 (paternally expressed 3)
- PCK1 (phosphoenolpyruvate carboxykinase 1)
- MEF2C (myocyte enhancer factor 2C)
- SCML1 (Scm polycomb group protein like 1)
- SULT1A2 (sulfotransferase family 1A member 2)
- INSIG1 (insulin induced gene 1)
- USP9X (ubiquitin specific peptidase 9 X-linked)
- FEZ2 (fasciculation and elongation protein zeta 2)
- NR4A2 (nuclear receptor subfamily 4 group A member 2)
- ITGB5 (integrin subunit beta 5)
- PFKFB3 (6-phosphofructo-2-kinase/fructose-2,6-biphosphatase 3)
- GPX2 (glutathione peroxidase 2)
- AKR1C2 (aldo-keto reductase family 1 member C2)
- APOD (apolipoprotein D)
- SCGB2A2 (secretoglobin family 2A member 2)
- ALDOC (aldolase, fructose-bisphosphate C)
- PRSS23 (serine protease 23)
- AGR2 (anterior gradient 2, protein disulphide isomerase family member)
- TFF3 (trefoil factor 3)
- CDKN1A (cyclin dependent kinase inhibitor 1A)
- DEPTOR (DEP domain containing MTOR interacting protein)
- PEG10 (paternally expressed 10)
- LGALS4 (galectin 4)
- FDFT1 (farnesyl-diphosphate farnesyltransferase 1)
- ATP2B1 (ATPase plasma membrane Ca2+ transporting 1)
- BBLN (bublin coiled coil protein)
- PAPSS2 (3'-phosphoadenosine 5'-phosphosulfate synthase 2)
- LGR4 (leucine rich repeat containing G protein-coupled receptor 4)
- TFF1 (trefoil factor 1)
- SIK1 (salt inducible kinase 1)
- BAMBI (BMP and activin membrane bound inhibitor)
- BHLHE40 (basic helix-loop-helix family member e40)
- HOOK2 (hook microtubule tethering protein 2)
- LDLR (low density lipoprotein receptor)
- TOX3 (TOX high mobility group box family member 3)
- LDOC1 (LDOC1 regulator of NFKB signaling)
- USP6NL (USP6 N-terminal like)
- FOSB (FosB proto-oncogene, AP-1 transcription factor subunit)
- SCD (stearoyl-CoA desaturase)
- H1-2 (H1.2 linker histone, cluster member)
- IDI1 (isopentenyl-diphosphate delta isomerase 1)
- GNAI1 (G protein subunit alpha i1)
- DLK1 (delta like non-canonical Notch ligand 1)
- ANK3 (ankyrin 3)
- ITPRID2 (ITPR interacting domain containing 2)
- STAT3 (signal transducer and activator of transcription 3)
- PLCB4 (phospholipase C beta 4)
- VLDLR (very low density lipoprotein receptor)
- EAPP (E2F associated phosphoprotein)
- AKR1C1 (aldo-keto reductase family 1 member C1)
- ENPP1 (ectonucleotide pyrophosphatase/phosphodiesterase 1)
- MAGED1 (MAGE family member D1)
- DUSP6 (dual specificity phosphatase 6)
- H2AC6 (H2A clustered histone 6)
- MMP1 (matrix metallopeptidase 1)
- ASMTL (acetylserotonin O-methyltransferase like)
- GSN (gelsolin)
- GOLGA8H (golgin A8 family member H)
- GSTM3 (glutathione S-transferase mu 3)
- TSPAN7 (tetraspanin 7)
- CBLB (Cbl proto-oncogene B)
- AREG (amphiregulin)
- TFPI (tissue factor pathway inhibitor)
- TM4SF1 (transmembrane 4 L six family member 1)
- RGS2 (regulator of G protein signaling 2)
- H2BC21 (H2B clustered histone 21)
- ST6GALNAC2 (ST6 N-acetylgalactosaminide alpha-2,6-sialyltransferase 2)
- TUBA1A (tubulin alpha 1a)
- MATN2 (matrilin 2)
- SELENOP (selenoprotein P)
- EPHX1 (epoxide hydrolase 1)
- STAR (steroidogenic acute regulatory protein)
- SULT1A1 (sulfotransferase family 1A member 1)
- MEG3 (maternally expressed 3)
- ZNF331 (zinc finger protein 331)

Down-regulated or lower (84):
ACTN1, AQP3, ARHGDIB, AURKB, BAG3, CA12, CCDC86, CCNA2, CCND2, CDC25A, CDC6, CDC7, CHEK1, CXCL14, DLGAP5, DNAJA3, DUT, EIF5A, ELOVL6, EMG1, EXOSC8, FANCI, FEN1, FOXF2, FOXM1,
GAL, GBP1, GINS1, GTF3A, GTSE1, GUCY1A1, HMOX2, HOXB7, IGFBP3, IGL, JADE2, KIF18B, KRT14, KRT5, KRT6B, KRT81, LOX, LPL, LTF, MAL, MAPK13, MCM3, MOCOS, MRTO4, MYBL2,
NIBAN1, NMU, NOP16, ORC1, PBK, PI3, PLTP, POLE2, PRPF19, PSMB8, PSMB9, RAD23B, RAD51, RCC1, REXO2, RFC3, RFC5, RRM1, RRM2, RRS1, S100A2, S100A4, S100A8, SDC1, SDF2L1,
SHCBP1, SLC43A3, SPARCL1, SPRR1B, STMN1, TACSTD2, TBX2, TRAF3IP3, UMPS

Gene set: LJP005 PC3 24H-NU-7441-10
